Organism: Homo sapiens
Source: Enrichr library LINCS L1000 Chem Pert
Set type: genes differentially expressed after treatment with a drug or compound
Resource: https://clue.io/

Up-regulated or higher (28):
- ARFGAP1 (ARF GTPase activating protein 1)
- ADRA1A (adrenoceptor alpha 1A)
- DNMT1 (DNA methyltransferase 1)
- CUL4B (cullin 4B)
- ATP1B1 (ATPase Na+/K+ transporting subunit beta 1)
- KLC2 (kinesin light chain 2)
- TMEM144 (transmembrane protein 144)
- ZNF787 (zinc finger protein 787)
- NR3C1 (nuclear receptor subfamily 3 group C member 1)
- ZNF365 (zinc finger protein 365)
- LOC440434
- EXOSC4 (exosome component 4)
- ZNHIT3 (zinc finger HIT-type containing 3)
- HNRNPH2 (heterogeneous nuclear ribonucleoprotein H2)
- EI24 (EI24 autophagy associated transmembrane protein)
- PPP2R3C (protein phosphatase 2 regulatory subunit B''gamma)
- FKBP1A (FKBP prolyl isomerase 1A)
- IL16 (interleukin 16)
- PTK2B (protein tyrosine kinase 2 beta)
- LONP2 (lon peptidase 2, peroxisomal)
- ITGB3 (integrin subunit beta 3)
- KAZN (kazrin, periplakin interacting protein)
- TNK2 (tyrosine kinase non receptor 2)
- KARS1 (lysyl-tRNA synthetase 1)
- KANSL1L (KAT8 regulatory NSL complex subunit 1 like)
- ALDH18A1 (aldehyde dehydrogenase 18 family member A1)
- AFM (afamin)
- TSPAN6 (tetraspanin 6)

Down-regulated or lower (17):
RRP1B, HERC6, HLA-DRA, TP53BP1, PCK2, CPNE6, CPS1, ARHGAP25, CNPY2, HFE, SLC25A16, EVPL, HS2ST1, CNTLN, GOLPH3, BABAM2, IGF2R

Set: CPC006 HCC515 6H-ag 9-10.0
